Organism: Mus musculus
Source: Enrichr library HDSigDB Mouse 2021
Set type: gene signatures collected for Huntington's disease research
Resource: https://www.hdinhd.org/

Genes (10):
Cpsf4l, Fam76a, Fmod, Fxn, Laptm5, Pdia6, Prkcz, Tnc, Tpp2, Tram1

Gene list: Down-regulated Genes In Cerebellum Of Dox Treated FRDAkd Vs WT Mice At 3 Wk GSE98790
Study: GSE98790
